# BCB000040-7559

Organism: Homo sapiens
Source: Harmonizome dataset CMAP Signatures of Differentially Expressed Genes for Small Molecules
Set type: small molecule perturbation
Association: gene-small molecule associations by differential expression of gene following small molecule perturbation
Measurement: gene expression by microarray

Increased expression (100):
NPEPL1, ANKRD6, SMC2, NUMB, E2F3, CLCN3, IGFLR1, GRK2, H2AC14, ACYP2, DPM2, PPFIA3, POLR1B, TTBK2, BNC2, TAGLN3, SPOUT1, TMPO, ARHGAP19, DNAJC4, IL6ST, PRSS8, FADS3, KISS1, TRAK1,
PLCE1, GABARAPL1, RPS9, ARPC4, SREBF2, GOSR2, TRAPPC6A, HNRNPL, TEAD3, CLCC1, EPHA1, PPP2R5D, ELP3, B3GNT3, PER1, THBS3, FBXO42, SLC22A5, DND1, MRPS11, HMOX1, SIGMAR1, RPL13, OGG1, SMARCA4,
KIAA0930, IFI35, ARHGDIA, LGALS3BP, PLEKHO1, ENPP1, AXL, RTN2, FAM20B, ST3GAL4, CLDN3, PDK2, PANK3, JCAD, WHR1, TNK1, CCNT1, HNF1B, PHKG2, EFEMP1, STK11, QKI, ZNF324, PPARD, STX5,
APP, RPL23AP32, BRAP, KDM6B, CDC42EP2, CALD1, TTC38, MAPKAPK2, BIN1, RNF126P1, H1-4, TMEM132A, TRIM2, SOWAHC, COL6A1, BAZ2A, DRC8, DCAF13, IL27RA, SLC48A1, LRP5L, H2AC8, PLXNB3, AKAP8L, XYLT2

Decreased expression (98):
- ADCY6 (adenylate cyclase 6)
- AHR (aryl hydrocarbon receptor)
- AKR1B1 (aldo-keto reductase family 1 member B)
- ARHGEF10L (Rho guanine nucleotide exchange factor 10 like)
- ARPIN (actin related protein 2/3 complex inhibitor)
- B3GNT2 (UDP-GlcNAc:betaGal beta-1,3-N-acetylglucosaminyltransferase 2)
- BCL9 (BCL9 transcription coactivator)
- C1R (complement C1r)
- CARD8 (caspase recruitment domain family member 8)
- CASD1 (CAS1 domain sialic acid O acetyltransferase 1)
- CBS (cystathionine beta-synthase)
- CD53 (CD53 molecule)
- CDHR2 (cadherin related family member 2)
- CEMIP (cell migration inducing hyaluronidase 1)
- CFAP69 (cilia and flagella associated protein 69)
- CHML (CHM like Rab escort protein)
- CITED1 (Cbp/p300 interacting transactivator with ED-rich tail 1)
- CLCN6 (Cl-/H+ antiporter 6)
- CLEC16A (C-type lectin domain containing 16A)
- CNNM4 (cyclin and CBS domain divalent metal cation transport mediator 4)
- CPAP (centrosome assembly and centriole elongation protein)
- CRYZ (crystallin zeta)
- CST4 (cystatin S)
- DAGLA (diacylglycerol lipase alpha)
- DDN (dendrin)
- DNAH7 (dynein axonemal heavy chain 7)
- EDIL3 (EGF like and discoidin domains 3)
- EXD3 (exonuclease 3'-5' domain containing 3)
- EXOSC1 (exosome component 1)
- EYA4 (EYA transcriptional coactivator and phosphatase 4)
- FBXL15 (F-box and leucine rich repeat protein 15)
- GARRE1 (granule associated Rac and RHOG effector 1)
- GLS2 (glutaminase 2)
- GLT8D2 (glycosyltransferase 8 domain containing 2)
- GPATCH2L (G-patch domain containing 2 like)
- GUSBP3 (GUSB pseudogene 3)
- H1-0 (H1.0 linker histone)
- HACD1 (3-hydroxyacyl-CoA dehydratase 1)
- HP1BP3 (heterochromatin protein 1 binding protein 3)
- HYI (hydroxypyruvate isomerase (putative))
- IFT81 (intraflagellar transport 81)
- IL17RA (interleukin 17 receptor A)
- INSIG2 (insulin induced gene 2)
- ITFG1 (integrin alpha FG-GAP repeat containing 1)
- JAM3 (junctional adhesion molecule 3)
- KLF2 (KLF transcription factor 2)
- KYAT1 (kynurenine aminotransferase 1)
- LHFPL6 (LHFPL tetraspan subfamily member 6)
- LIMS2 (LIM zinc finger domain containing 2)
- LMNB1 (lamin B1)
- LOC730101 (uncharacterized LOC730101)
- MAGEF1 (MAGE family member F1)
- MAMLD1 (mastermind like domain containing 1)
- MANEA (mannosidase endo-alpha)
- MAPK12 (mitogen-activated protein kinase 12)
- MBTD1 (mbt domain containing 1)
- MCM9 (minichromosome maintenance 9 homologous recombination repair factor)
- MLYCD (malonyl-CoA decarboxylase)
- MMRN2 (multimerin 2)
- MOXD1 (monooxygenase DBH like 1)
- MRM1 (mitochondrial rRNA methyltransferase 1)
- NEIL1 (nei like DNA glycosylase 1)
- NPHS1 (NPHS1 adhesion molecule, nephrin)
- NRAS (NRAS proto-oncogene, GTPase)
- NUS1P3 (NUS1 pseudogene 3)
- PCOLCE (procollagen C-endopeptidase enhancer)
- PRRG1 (proline rich and Gla domain 1)
- PSKH1 (protein serine kinase H1)
- RAB3IL1 (RAB3A interacting protein like 1)
- RABL6 (RAB, member RAS oncogene family like 6)
- RARS1 (arginyl-tRNA synthetase 1)
- RHBDD3 (rhomboid domain containing 3)
- RHPN1-AS1 (RHPN1 antisense RNA 1)
- RIPK1 (receptor interacting serine/threonine kinase 1)
- RNF39 (ring finger protein 39)
- SCIN (scinderin)
- SCML2 (Scm polycomb group protein like 2)
- SCN1B (sodium voltage-gated channel beta subunit 1)
- SEC14L2 (SEC14 like lipid binding 2)
- SIRAL2 (SIR2 antiphage like 2)
- SLC16A6 (solute carrier family 16 member 6)
- SRGAP2 (SLIT-ROBO Rho GTPase activating protein 2)
- SULT1B1 (sulfotransferase family 1B member 1)
- TIPARP (TCDD inducible poly(ADP-ribose) polymerase)
- TRIM25 (tripartite motif containing 25)
- TRIM66 (tripartite motif containing 66)
- TUT1 (terminal uridylyl transferase 1, U6 snRNA-specific)
- USB1 (U6 snRNA biogenesis phosphodiesterase 1)
- USP20 (ubiquitin specific peptidase 20)
- VPS39 (VPS39 subunit of HOPS complex)
- WDR62 (WD repeat domain 62)
- WNT10B (Wnt family member 10B)
- ZFP36 (ZFP36 zinc finger CCCH-type)
- ZNF35 (zinc finger protein 35)
- ZNF443 (zinc finger protein 443)
- ZNF573 (zinc finger protein 573)
- ZNF668 (zinc finger protein 668)
- ZNF816 (zinc finger protein 816)
